Gene list: BD-51-DB15_1uM
Species: Homo sapiens
Database: Harmonizome dataset NIBR DRUG-seq U2OS MoA Box Gene Expression Profiles
Description: Dose=1uM, 2-Hydroxy-4-(2,2,3,3,3-pentafluoropropoxy)benzoic acid (Novartis, 9795862)
Link: https://pubchem.ncbi.nlm.nih.gov/compound/9795862
Set type: drug perturbation
Association: gene-drug perturbation associations by differential expression of gene following drug perturbation
Measurement: gene expression by RNA-seq

Increased expression (1):
- CDPF1 (cysteine rich DPF motif domain containing 1)

Decreased expression (1):
- CENPM (centromere protein M)
